# CRCGN010_HEPG2_24H:L21

Organism: Homo sapiens
Source: Harmonizome dataset Carcinogenome Chemical Perturbation Carcinogenicity Signatures
Set type: small molecule perturbation
Association: gene-small molecule perturbation associations by differential expression of gene following small molecule perturbation
Measurement: gene expression by L1000 assay

sulfuric acid compound with 2-methyl-1,4-benzenediamine (1:1) 5.22 um perturbation at 24 h in HEPG2 (Carcinogenome)

Increased expression (40):
- MAP7 (microtubule associated protein 7)
- CXCL2 (C-X-C motif chemokine ligand 2)
- ST3GAL5 (ST3 beta-galactoside alpha-2,3-sialyltransferase 5)
- CHN1 (chimerin 1)
- NOL3 (nucleolar protein 3)
- UGDH (UDP-glucose 6-dehydrogenase)
- MVP (major vault protein)
- DHX29 (DExH-box helicase 29)
- TXNRD1 (thioredoxin reductase 1)
- CSK (C-terminal Src kinase)
- TIMM22 (translocase of inner mitochondrial membrane 22)
- ABCB6 (ATP binding cassette subfamily B member 6 (LAN blood group))
- RAP1GAP (RAP1 GTPase activating protein)
- GPATCH8 (G-patch domain containing 8)
- CASP2 (caspase 2)
- NUDT9 (nudix hydrolase 9)
- CHEK2 (checkpoint kinase 2)
- ABCC5 (ATP binding cassette subfamily C member 5)
- HLA-DRA (major histocompatibility complex, class II, DR alpha)
- CIAO3 (cytosolic iron-sulfur assembly component 3)
- NOTCH1 (notch receptor 1)
- SATB1 (SATB homeobox 1)
- SNAP25 (synaptosome associated protein 25)
- EVL (Enah/Vasp-like)
- MYC (MYC proto-oncogene, bHLH transcription factor)
- KEAP1 (kelch like ECH associated protein 1)
- NANOS3 (nanos C2HC-type zinc finger 3)
- TBC1D19 (TBC1 domain family member 19)
- KCNK1 (potassium two pore domain channel subfamily K member 1)
- NIT2 (nitrilase family member 2)
- TEX10 (testis expressed 10)
- CDC25B (cell division cycle 25B)
- TIAM1 (TIAM Rac1 associated GEF 1)
- HMOX1 (heme oxygenase 1)
- MTERF3 (mitochondrial transcription termination factor 3)
- HLA-DMA (major histocompatibility complex, class II, DM alpha)
- SLC15A2 (solute carrier family 15 member 2)
- CRYZ (crystallin zeta)
- TRIM16 (tripartite motif containing 16)
- BAX (BCL2 associated X, apoptosis regulator)

Decreased expression (33):
OXA1L, GOLT1B, IARS2, DNAJA3, KDM3A, CCNB2, COG2, SLC7A5, FBXL12, MAP4K4, HMGCR, CCDC86, MYL9, HYOU1, TCTN1, ERBB2, TLR4, DSG2, AURKB, EDN1, TSEN2, NGRN, PEG10, PPP2R5E, CRK,
CAB39, S100A4, SLC26A6, EIF5, YIPF5, ZNF557, GNAS, HTR2B
